Gene list: AG-14361
Species: Homo sapiens
Database: Enrichr library LINCS L1000 Chem Pert Consensus Sigs
Set type: genes differentially expressed after treatment with a drug or compound
Resource: https://maayanlab.cloud/sigcom-lincs/#/Download

Up-regulated or higher (242):
ABAT, ABCE1, ACAA1, ACKR3, ACOT7, ACTA2, ADAMTS3, ADCY3, ADO, AGT, AHCY, AHCYL1, AIF1, AKAP8, AKR7A2, AKR7A3, ALB, ALDH1A2, ALDH5A1, ALG8, AMACR, ANAPC1, ANOS1, APEH, APLP2,
APOC2, APOLD1, AQP1, AREG, ARPP19, ASCL1, ATP5F1D, ATP5PB, B4GALT5, BAG5, BEX1, BHLHE41, BMP2, BOP1, CAPZB, CCDC47, CCDC86, CCL20, CCND1, CD1D, CD1E, CD93, CHERP, CIAPIN1, CLIC5,
COASY, COL11A1, CPB1, CPE, CPT2, CPVL, CSPG5, CTTN, CXCL14, CXCL8, CYC1, DACH1, DALRD3, DCAF10, DNAAF5, DNTTIP2, DPYSL3, DUSP7, EEF1A2, EGR2, EIF2S1, EIF4G1, ELK3, ELOC, ERAP2,
EXOSC4, F2RL1, F3, FABP5, FABP7, FAM107A, FAM120A, FAM216A, FASTKD5, FBP1, FHL1, FJX1, FKBP10, FLNB, FOSL1, FOXJ3, GAL, GGT1, GLIPR1, GOLM1, GPAA1, GREB1, GRPEL1, GSDME, GSTM3,
GSTT1, GUCY1A1, HMGCS2, HOPX, HS3ST1, IFRD2, IL1RAP, IL32, IMPDH2, IRAK1, ITGA3, ITGA4, JAM2, KCNJ16, KCTD12, KLK7, LAMC2, LAMTOR2, LAPTM4B, LIF, LRRC59, LRRN3, LST1, LY86, MCTP1,
MECOM, MICAL2, MIEF1, MLEC, MRPL24, MRTO4, MSLN, MUC16, MXRA5, MYCBP, MYRF, NAA15, NACC2, NDC1, NDUFA7, NIP7, NME1, NOAZFP, NOLC1, NOP16, NPDC1, NPM3, NSMF, NUDT21, NUTF2,
OGN, P4HTM, PALLD, PBX3, PCDH17, PDZK1, PGC, PLAT, PLPBP, PNMA1, PNMA8A, PNPO, PODXL, PRKDC, PRMT1, PRR7, PSTPIP2, PTDSS1, PTPRN2, PXMP2, RAD23A, RAMP1, RASA4, RBP1, REG1A,
REG3A, RET, RGS10, RIPK2, RNF128, RPL26L1, RPL29, RPL36, RRS1, RUVBL1, SACS, SATB2, SCG2, SCG5, SCLY, SCRIB, SDC2, SDF4, SEMA3B, SERPINA1, SERPINB6, SESN1, SLC22A5, SLC25A32, SLC39A4,
SLC39A6, SLC4A4, SORD, SOX9, SPCS1, SPINK2, SPON1, SRM, SSR3, SST, TFF1, TFF3, TFPI2, THY1, TICAM1, TIMM13, TIMM9, TIPARP, TM4SF1, TMX2, TNFRSF10B, TNNT1, TOMM20, TPD52, TRIAP1,
TSPAN1, TSPAN12, TSPAN3, TUBB2B, TYRP1, UBE2G2, UBE3B, UTP14A, WDR3, WDR43, WT1, WWC1, YRDC, YTHDF1, ZKSCAN1, ZMAT3, ZNF512B

Down-regulated or lower (243):
ABCA8, ABHD4, ADAMDEC1, ADGRG2, ADM, AKR1C1, AKR1C2, AMIGO2, ANP32E, AOPEP, APOBEC3B, APOD, AQP3, ASNS, ASPM, ATF3, ATF4, ATF5, ATP1B1, ATP2A3, ATP9A, AURKB, AUTS2, AVPI1, AZGP1,
BAZ2B, BLNK, BNIP3L, BRD8, BTG1, C1S, CASC3, CAV2, CBLB, CBR3, CCDC28A, CCL19, CCNB2, CCNG2, CD55, CD79A, CD79B, CD9, CDC20, CDC25B, CDKN1C, CEACAM1, CEACAM5, CEACAM6, CEBPA,
CEMIP, CENPF, CENPU, CFD, CHAC1, CITED2, CKS2, CLU, COL5A2, CRYM, CSF2RB, CTH, CXCL12, CXCL9, CYB5R2, DCN, DDIT3, DDIT4, DEPP1, DEPTOR, DHRS3, DLGAP5, DNAJB1, DNAJB2, DUSP5,
EFEMP1, EFHD1, EFS, EIF2AK3, EIF5, ELF5, ENPP1, EPS8, ERBB2, EZH2, FAM13A, FBXO21, FOXO4, FTH1, FZD7, GABARAPL1, GABRE, GAS1, GLRX, GNE, GPNMB, GSTA4, GTPBP8, GULP1, GZMA,
GZMK, HBP1, HERPUD1, HMGB2, HMGCR, HMGCS1, HMGN3, HMOX1, HOXB7, HOXC10, HOXC6, HPGD, HSPA1A, HSPA2, ID2, IER2, IFRD1, IGFBP5, IL1R1, INHBE, INSIG1, ISG20, ITM2A, JARID2, JCHAIN,
JMJD6, JUN, JUP, KAT6B, KDM3A, KDM7A, KEAP1, KIF20A, KLF2, KLHDC2, KLHL24, KRT15, LBH, LGR4, LHFPL2, LMO4, LPAR6, LTBP1, LUM, LXN, LYPD3, MAN1C1, MAT2B, ME1, MFGE8,
MKNK2, MTUS1, MZB1, NAV2, NCAPG, NCOA2, NDC80, NMI, NRIP3, NTS, NUPR1, OAS1, PAX5, PBXIP1, PERP, PFKFB3, PHIP, PIM2, PLAAT3, PLAAT4, PLIN2, PNRC1, POLE2, POU2AF1, PPFIBP2,
PRF1, PRODH, PROM1, PSMD11, PTPRCAP, RASA1, RBPMS, REEP1, RGS13, RGS2, RHOB, RNF130, S100A8, S100A9, S100P, SASH1, SCGB1D2, SERPINB9, SERPING1, SIRT1, SLC12A2, SLC26A2, SLC2A3, SLC38A2, SMC4,
SOX10, SPIB, SQSTM1, ST6GAL1, STMN1, STX7, TAX1BP1, TBL1X, TCF7L1, TCN1, TFPI, TGFBR3, TGIF1, TINF2, TLE4, TMEM41B, TMEM50A, TMX4, TNFSF10, TOB2, TOP2A, TRIB3, TRIM2, TRIM29, TSC22D3,
TSPAN13, TSPYL2, TTK, TUBA4A, UAP1, UBE2B, UBL3, UGP2, ULK1, VAMP1, VAT1, WASHC4, WDTC1, YPEL5, ZDHHC17, ZHX2, ZNF586, ZNF638
